Organism: Mus musculus
Source: Enrichr library HDSigDB Mouse 2021
Set type: gene signatures collected for Huntington's disease research
Resource: https://www.hdinhd.org/

Genes (230):
Tax1bp1 S1pr3 Clec4e Inpp5e Smad9 Tob2 Cd164 Nipa2 Map7d2 Gk2 Bin3 Slc40a1 Ruvbl1 Adam22 Tacc3 Ctsd Ldb3 B4galt5 P2ry6 Rpl24 Tmem87a Ptprn2 Pus3 Fbxl6 Rtca
Zbtb32 Pikfyve Tor1aip2 Rad1 Calcrl Elf2 Xpnpep1 Tsn Rdh14 Chrac1 Cd200r3 Dlat Slc25a3 Bcl11a Ptdss2 Vps8 Chaf1a Dolpp1 Npas3 Cdc7 Pcm1 Mid2 Psmg1 Syt9 Rbm47
Fbp2 Rsu1 Map3k12 Cct7 Wdr53 Flad1 Adgre5 Glg1 Rgs1 Azi2 Ngb Hic2 Mospd1 C1galt1c1 Prmt1 Mad2l1bp Hrg Itgb1 Nxt1 Map2k6 Epb41l3 Emc1 Rnase4 Ucn Cdc20
Cenph Vstm2b Mmp16 Vamp5 Mcub Crlf1 Fbxw4 Ramp1 Agtrap Trappc5 Cnot10 Ror2 Ttc39b Tmem120a Tsc22d3 Thap11 Eri3 Comp Wwc1 Pard6a Plekhb2 Macf1 Kctd10 Fhl1 Orc1
Asah2 Pik3r5 Sae1 Tom1l2 Adat1 Chac2 Tet2 Blmh Gabrg1 Klf13 Fam171a1 Sec23a Abhd14b Xpot Grb14 Nek7 Hspe1-rs1 Gmps Spag6l Cirsr Prkn Arhgap12 Lat2 Col15a1 Camk1
Nkiras1 Ap4s1 Nmnat3 Nosip Pgk1 Ube2j1 Chst11 Gal3st1 Ercc1 Olig1 Appbp2 Pts Slc22a5 Ace Amfr Pign B4galt6 Mak16 Uchl5 Zc3hc1 Cyb561d2 Ammecr1 Fbp1 Nfkbia Ube2j2
Aldh5a1 Mink1 Gtf2h2 Epm2a Itfg1 Mageh1 Acvr1b Myo5b Als2 B3galt5 Smyd3 Rad9a Srebf1 Nbn Zfand2a Bex1 Anln Nrbp2 Efr3a Itsn1 Kcnip3 Msrb1 Dpf1 Kif9 Tlr2
Cycs Ybx3 Tnni1 Vps53 Tmem59 Ankrd34b Ptpmt1 Nr4a3 Ostc Mlip Git2 B4galnt1 Cdc26 Hadh Pgap1 Palld Dennd6a Mecr Deaf1 Add3 Marchf7 Cdh22 Msto1 Pgp Cx3cr1
Chst12 Tmem259 Syt10 Aqp1 Mpv17 Anapc1 Srsf10 Wbp2 Slurp2 Ralgps2 Psmc5 Nufip1 Hdhd5 Reck Lynx1 Gemin4 Nipal1 Ahctf1 Tbck Dld Msl3 Emb Dnajb7 Dync2i2 Phf1
Prr5 Nutf2 Mrpl10 Dbn1 Psme3

Set: Up-regulated Soluble Proteins In Hippocampus Of 12 Wk R6/2 Mice PXD004973
